PPP1R3D
Homo sapiens, CM4AI KOLF21J CRISPRi Gene Perturbation Atlas, Harmonizome

Up-regulated genes (233):
DLL4 PCDHGB3 CCDC68 PTCRA POTEI SPNS2 USP5 SLC22A31 IL12RB1 ELAVL4 MFNG FAM161B HDAC11 MSR1 PIGZ CIB4 FAM240B TEX12 NID1 IL16 EDC4 C2orf72 ELF4 SOX30 FOXE3
CCDC50 AMDHD1 UBE2L5 CYP2E1 NR1I3 IL33 RNASEL HIVEP3 RTL4 PPRC1 PHOSPHO1 POTEF LOC124909439 P2RY2 GABRA3 DNAAF6 ZNF496 GARIN2 ADCY4 LHX1 HLA-DMB ACRBP MFSD2B SLC23A3 PLPP4
ROM1 OR6F1 FGFBP2 NOTCH2NLR KLHDC1 HMGB4 NEDD4L ASIC4 ALOX12B CLIC4 NEMF UFSP1 PAX7 OR2AG2 IKZF4 THPO ZNF224 ANGPTL7 UMODL1 CD177 OGFOD2 IDO2 PCSK1 SCN3A MAG
SCN7A DLGAP5 HEMK1 DUOX2 PRAP1 RNF224 MGAM2 MROH8 ZNF41 ZNF706 MB DDTL NT5C3A SPATA9 RSF1 CFAP206 MYH13 SPMAP2L DARS2 NLRP2 C6orf118 SGMS1 AKR1B15 KCNK7 FN3K
ABCB1 RS1 SRRM5 RPS19BP1 TMPRSS13 FRK EVPLL SDS ZFYVE19 SLC25A42 MICOS10-NBL1 NLRC3 MORN5 ZNF691 COX6A2 TMEM273 CRYL1 ZNF878 RANBP3L DMRTA1 SIGLEC15 SEMA3G ASB12 JMJD8 RDH11
GRIA2 CD70 EPHB3 TAS2R5 IGFL3 CCDC27 SLC26A1 CORO2A CNOT3 HAS3 PIRT ISL1 GDPD5 PIK3C2G CPLX3 TMEM204 RAB37 BEST3 NBPF8 COX7A1 PCDHGA1 C1orf146 ITGAM NDUFB4 GAD1
IL12B PDCD6IP CYP2C18 PTH2 ARL6IP4 ASIC3 RIMS2 WNT4 PTPN7 OR6A2 MGAT4A SLC22A13 POLR2J AURKA SMCHD1 RHOB GP1BB RASSF10 FCN3 DYNAP TYMP ARHGEF9 PNMA5 RGS8 NFILZ
BRICD5 FLI1 SRPX TAMALIN PROKR1 MYO16 LRRC4B ADAM8 NAPSA CDC20B PKNOX2 OVOL3 RGS4 LRRC73 CD2AP SP1 HLA-DQA1 PXMP4 IGIP CIROZ HAPLN2 KRT86 CTSO HAS1 ARHGEF35
LMNTD1 KRT222 IL17RD IQCF3 PHACTR3 MAFA MAP1LC3C H2BC1 SH3RF3 EXOC3L1 RABGGTB HES2 LYSET TKT RASA4B NXF3 LRRC4C MEX3D RGS9BP PGAM4 UQCRFS1 ANO1 RSPO1 PDE6C LRRC43
POLI CCDC184 DES CDH23 WNT9B SHISA7 NYAP2 MMP20
